# LJP005 HEPG2 24H-CP-724714-10

Organism: Homo sapiens
Source: Enrichr library LINCS L1000 Chem Pert
Set type: genes differentially expressed after treatment with a drug or compound
Resource: https://clue.io/

Up-regulated or higher (38):
AKR1B10, AKR1C1, AKR1C2, ASAP2, ASPH, BID, CBS, CCND1, CEACAM6, COCH, CXCL13, CYP4B1, DUSP6, FST, FXYD3, IDO1, IFI44L, ISG15, JAG1, KLHL21, KRT18, LAPTM4B, LY6E, NQO1, PLXNA1,
PNMA8A, PRTN3, RAB4A, RBP4, RIN2, SCGB2A1, SPP1, SQSTM1, TGM2, TM4SF1, UGDH, VAT1, ZNF395

Down-regulated or lower (22):
ACKR3 HLA-DPB1 IGFBP5 MYLK NAT1 CDC42 EIF5A MGP TFF1 BIRC5 TMEM176B XIST NGRN FABP7 ITM2A DCN CEP15 GATM CPE FZD7 NR3C1 SCUBE2
